Organism: Homo sapiens
Source: Enrichr library LINCS L1000 Chem Pert
Set type: genes differentially expressed after treatment with a drug or compound
Resource: https://clue.io/

Up-regulated or higher (16):
CDK19, RREB1, HMBS, IGFBP1, IFT74, LPAR2, DOK4, ST3GAL5, PDPK1, ASAP3, AKAP1, CASP10, CREBBP, SMG7-AS1, ARL6IP1, TGFB1

Down-regulated or lower (24):
ITGA8, EPS8, CACYBP, CDC14B, ITCH, RPA1, PAGR1, ALDH18A1, ADRA1A, IL21R, HTR5A, NPEPL1, WASHC3, CCL18, TFEB, FAM234B, GNL3L, TAFAZZIN, KAZN, WSB2, KIF5B, CCKBR, PMP22, IL16

Gene list: CPC013 ASC 24H-hy-11007-10.0
